Display Sepsis-Like Reverted Il-1 GSE103170 1
Homo sapiens, Enrichr library RNAseq Automatic GEO Signatures Human

Study: GSE103170
Set type: genes differentially expressed between conditions of a GEO RNA-seq study

Up-regulated or higher (249):
UBALD1, MICAL2, EPB41, SCAP, SGK1, XYLT1, ANKRD6, EPHB6, PPP1R12B, CD4, BRD1, DICER1, CTNNBIP1, CXCL8, SMC4, GARRE1, CCN3, RPA1, FAM53B, HP1BP3, DOP1B, USP24, SMS, ZMIZ1, CSE1L,
SGSM2, MAP3K15, MAP1LC3A, MGAT5, KIT, MIS18BP1, CYSLTR2, CNTNAP3B, CIPC, CSF1R, SEMA3C, ASF1B, ZNF33A, DENND4A, NAB2, PHF24, CCDC170, MTMR12, NCOR2, PLEKHG3, MEF2C, TP53INP2, SKI, CACNB4, GRK5,
DGKG, TNFRSF10B, IGF2R, PHOSPHO1, TIGD3, RGL3, TBC1D3F, NDE1, TSPAN13, MIMS2, ANTXRL, FOSB, AOC2, ZSCAN18, CRTC1, NPAT, SNX30, HVCN1, INKA2, RGPD8, PSMC1P1, DSN1, CHST11, RESF1, CNR1,
PTOV1, SPINT1, DPEP3, BAIAP3, NAAA, SFI1, LEPROTL1, FOXN3, WBP11, CREB1, NHS, THRA, MXD4, KLHL24, AC129492.1, UBE4B, H1-10, PRKDC, MCM5, WDFY4, CAMSAP1, MFNG, PRPF8, AOC3, PLXDC2,
PIP5K1C, CLEC9A, NARS1, CABIN1, GPX4, ABCC6, EP400, CLCN4, MPRIP, KIF27, TAF6, PVR, ADAM28, MAPK8, MCM7, AFDN, BRD3, CEP85L, CYBRD1, CXCL6, NFATC3, VPS41, IL18BP, TMX4, ZNF788P,
NEMP1, ARRB1, TCF20, NKX3-1, AGAP7P, CORO1C, RABGAP1L, CDK19, DPEP2, CBX7, FOXO3, RPS6KA5, MAN1B1, NCOA4, CRTAP, ZNF609, MTURN, RIPK4, TBC1D3C, AGAP10P, TTF1, SULF2, CTDSPL2, TEF, PPFIA1,
PATZ1, GRAMD1C, IQGAP2, SULT1A2, VWF, TPPP, PACS1, OGFRL1, TAF4, HGSNAT, PLGLB2, IDS, DTX4, FBRSL1, GLIPR1, SRPK2, LRRC75A, PGP, CCR3, ANGPT1, RELL1, MAP7, TXNDC16, CTD-2207O23.3, MPEG1,
MEGF6, NR4A2, RAPGEF2, TPST1, AKT1, MAST3, TMCC1, ZNF767P, SIRT1, SLC45A4, MAN2B2, GPR19, FUZ, RABL6, AGAP4, DNAJB5, ABCC1, SET, NDRG3, RPGRIP1, CD33, ERV3-1, CDIP1, SPAG1, PKN2,
MPZL1, AGAP13P, AP3M1, CASS4, FAM117B, HLA-DMB, ZBED4, ATOSA, PI4KA, JARID2, RP11-466H18.1, PPTC7, TMEM273, IL5RA, KLHL36, XPO7, KCNQ1, NFIC, PNKD, DDX27, PDE3B, BAHD1, KIZ, SEC14L1, CD302,
ZFP36L2, CNNM3, CYP2R1, CORO7-PAM16, MEAF6, UTP6, SDC2, ADK, RUNX2, FCMR, DAAM2, NT5DC1, H1-2, CLEC16A, P2RY10, PPM1H, GAB1, UHRF2, CTB-133G6.1, MBIP, LRRC8A, GPR162, ACP5, NOMO3

Down-regulated or lower (250):
ABCA2 AC013461.1 ACSL1 ACSL3 ADAM9 ADGRE1 ADGRG3 ADM ADORA2A ADPRH AIM2 ALPL ANXA3 AP1AR ARHGAP31 ARID5B ARLN ASPH ATP13A3 BASP1 BATF BCL2A1 BCL2L1 BCL6 BMX
C1orf162 CACNA1E CAPG CARD16 CARD6 CASP4 CASP5 CCDC71L CCR1 CD177 CD274 CD44 CD48 CD59 CDC42EP3 CDK5RAP2 CEACAM1 CHRFAM7A CHST2 CISD1 CLEC4A CLEC4D CMAHP CNIH4 CPNE5
CST7 CTD-3088G3.8 CTSH CX3CR1 CYBC1 CYTH4 DACH1 DCPS DDAH2 DDIAS DENND2D DHRS13 DMPK DMWD DOK3 DOK4 DRC8 DSE DUSP3 DYSF E2F2 EIF4E3 EMB EMILIN2 ERI1
ETS2 EXOSC4 F5 FBXO9 FCAR FCER1G FCGR1A FCGR1BP FCGR1CP FFAR2 FFAR3 FLVCR2 FOLR3 FRMD4B FUT4 FUT7 GABBR1 GADD45A GADD45B GAPDH GCH1 GK GLRX GNA15 GPAT4
GPR141 GPR84 GRAMD1A GRINA GSAP GYG1 HK3 HOOK2 HP HPN HSPA7 IFI30 IL18R1 IL1RN IL27 IL2RG IL4R IL6ST INSL3 IPO11 IRAK3 ITGAM JAK2 JAK3 KCNJ15
KIFC3 KREMEN1 LACTB LAIR1 LENG9 LGALS8 LILRA5 LIMK1 LIMK2 LMNB1 LTA4H MAFB MAP2K6 MAPK14 MARCHF3 MARCKS MCEMP1 MEF2A MEI1 MMP25 MOB3C MROH6 MS4A6A MSL3 MTF1
MTHFD2 MYBPC3 MYL12A MYO10 NAIP NCKAP5L NECTIN2 NFKB1 NFKBIA NFKBIZ NLRC4 NME8 NMRK1 OSCAR OSM PAG1 PFKFB3 PGLYRP1 PHF21A PHTF1 PIK3AP1 PIWIL4 PKM PLAC8 PLEC
PLP2 PLSCR1 PPM1N PRKCD PROK2 PROSER1 PTPN2 PYGL RAB24 RBM38 RFT1 RGL4 RHOC RNF10 ROM1 RP11-497H16.7 RPL23AP87 RRAGB RSBN1 RTN2 RUNX1 S100A12 S100A8 S100A9 SAMSN1
SCN1B SEL1L3 SEMA4A SERPINB1 SERPINB6 SGF29 SLAMF7 SLC11A1 SLC22A4 SLC25A28 SLC26A6 SLC26A8 SLC2A14 SLC2A3 SLC30A1 SLC37A3 SLC68A1 SLPI SOCS3 SPATC1 SRPK1 ST3GAL4 STK3 STOM SYNE1
TBC1D8 TES TIFA TLR5 TMEM165 TMEM260 TNIP1 TOMM40L TRPM2 TRPS1 TRPV2 TYMP UBE2F UBE2J1 UBQLN2 UGCG UNC5A UPP1 USB1 VPS9D1 WSB1 ZC3H12A ZDHHC19 ZNF250 ZNF438
